# N-acetylcysteine K-RAS-induced lung tumor GSE52594

Organism: Mus musculus
Source: Enrichr library RNA-Seq Disease Gene and Drug Signatures from GEO
Set type: genes differentially expressed between conditions of a GEO RNA-seq study
Resource: http://www.ncbi.nlm.nih.gov/geo/

Up-regulated or higher (498):
Abca3, Abcd3, Abhd2, AC149090, AC152063, Acaa2, Acaca, Acadl, Acly, Aco2, Acsl4, Acsl5, Actc1, Actn4, Adam19, Adcy7, Adgrg1, Adk, Adora1, Adss1, Ahcyl2, Ak1, Akr1b8, Alcam, Aldoa,
Ank3, Ankrd1, Antxr1, Anxa4, Aox3, Apob, Apoc1, App, Aqp5, Arg2, Arrdc1, Atox1, Atp11a, Atp1a1, Atp1b1, Atp2a2, Atp5f1a, Atp5f1b, Atp5f1c, Atp5f1e, Atp5mc3, Atp5pb, Atp5po, Atp6v0a1, Atp6v0d2,
Atp6v1c2, Atp6v1g1, Atp8a1, AU021092, Avpi1, Azin1, B4galt1, Bcam, Bcl2l1, Bcr, Bend7, Bhlhe40, Bltp3b, Bmf, Bmp1, Bmp4, Bnip3, Brd7, Bsg, Btg3, C1galt1, Nhsl3, Ca3, Cald1, Calr,
Camk2d, Ccdc141, Ccl6, Ccn2, Ccnd1, Ccnl2, Cd14, Cd177, Cd36, Cd63, Cd74, Cd81, Cd9, Cdc42se1, Cdc50a, Cdh16, Cdkn1a, Cebpa, Cenpb, Cers2, Chd3, Chi3l1, Chka, Ckb, Ckmt1,
Cldn2, Cldn3, Clip4, Clk1, Clu, Col18a1, Col4a1, Col4a2, Col6a1, Coxfa4, Cpm, Cpsf3, Creb3l1, Crlf1, Csgalnact2, Csrp1, Ctnnb1, Ctsa, Ctsb, Ctsc, Ctsd, Ctsh, Ctsk, Cxadr, Cxcl15,
Cyc1, Dapk1, Ddx17, Ddx5, Dlk1, Dmkn, Dpp9, Dram1, Dusp1, Eeig2, Efna1, Egfl6, Eif3b, Eif3f, Eif3h, Eif4a2, Eif4b, Eif4h, Elf5, Eln, Elovl1, Emc6, Enpep, Entpd1, Epha2,
Epn3, Errfi1, Etfb, Etv5, Exosc7, Fabp4, Fam177a, Fasn, Fgfr2, Fkbp4, Fn1, Ftl1, Fuca1, Fut2, Fzd7, Gaa, Gapdh, Gclc, Gde1, Ggcx, Gja1, Gkn2, Kpna2rt, Gm10275, Gm12191,
Gm15459, Rpl35rt, Mtrnr2l7, Gm28438, Gm29216, Gm6166, Rps7-ps3, Gm7536, Gm8730, Gm9625, Gnas, Gnpat, Gnptab, Golm1, Gpd1, Grina, Grk3, Gstt1, H1f0, H2aj, H6pd, Hadh, Hdc, Hdgf, Herpud1,
Hibadh, Hk2, H13, Hnrnpdl, Hnrnpl, Hpn, Hsd17b10, Hsp90ab1, Hspa9, Icam1, Id1, Id2, Igfbp3, Igfbp7, Il33, Il4i1, Il4ra, Inhbb, Iqgap1, Irx1, Itga7, Itga9, Itih4, Junb, Kcnc3,
Kcnj15, Kcnk1, Klk13, Kng2, Krt18, Krt8, Lama5, Lamb3, Lamc2, Lamp3, Lbp, Lcn2, Ldha, Leng8, Lgi3, Lpcat1, Lpcat3, Lpin2, Lrg1, Lrp2, Lrrc8c, Lrrfip1, Lrrk2, Lyz2, Lztr1,
Maged1, Mal, Malt1, Man2a2, Matn4, Mb, Mbip, Me1, Mgst1, Mia2, Mical2, Mif, Mlc1, Mlec, Mocs1, Mrc1, mt-Atp6, mt-Atp8, mt-Co1, mt-Co2, mt-Co3, mt-Cytb, mt-Nd1, mt-Nd2, mt-Nd3,
mt-Nd4, mt-Nd4l, mt-Nd5, mt-Nd6, Mt1, Mt2, Muc1, Mybpc3, Myh6, Myh7, Myl4, Myl7, Napsa, Nectin2, Nek6, Nfe2l2, Niban2, Nkd1, Nkx2-1, Nme2, Npc2, Nppa, Nrn1, Nucb2, Nudt4,
Ogt, P4hb, Pabpc1, Paics, Pak6, Pam, Pbxip1, Pcnt, Pcx, Pdia3, Pdia6, Pdk4, Pf4, Pfdn1, Pgm2, Pgs1, Phlda1, Phldb2, Pi4k2b, Gpi1, Plin2, Plxna4, Plxnb2, Pmepa1, Pmvk,
Pnpla2, Ppic, Ppp1r14c, Ppp1r9a, Prdx1, Prkab1, Prmt8, Prnp, Prpf18, Prr15l, Prss8, Ptges, Ptgs1, Ptms, Ptp4a1, Ptprf, Rab15, Rab1b, Rab27a, Rack1, Rai14, Rap1gap, Rassf2, Rbm25, Rbpjl,
Retnla, Retsat, Rgcc, Rnase4, RP24-560O24, Rpl10-ps3, Rpl11, Rpl14, Rpl17, Rpl18, Rpl19, Rpl21, Rpl22l1, Rpl24, Rpl26, Rpl27a, Rpl28, Rpl28-ps1, Rpl3, Rpl3-ps1, Rpl31, Rpl31-ps8, Rpl32, Rpl34, Rpl35,
Rpl35a, Rpl36, Rpl36al, Rpl37, Rpl39, Rpl6, Rpl7, Rpl7a, Rpl8, Rps11, Rps13-ps1, Rps14, Rps16, Rps16-ps2, Rps17, Rps18, Rps19, Rps2, Rps25, Rps29, Rps3, Rps3a2, Rps3a3, Rps7, Rps8,
Rps9, Rrbp1, Rsrp1, Rtkn, S100a1, S100a14, S100g, Sat1, Scamp1, Scarb2, Scd1, Scp2, Sdc1, Sdc4, Secisbp2l, Serf2, Serpine2, Sfta2, Sftpa1, Sftpb, Sftpd, Sgms1, Sgpp2, Shc1, Siva1,
Slc12a2, Slc15a2, Slc25a10, Slc25a23, Slc25a39, Slc25a4, Slc26a9, Slc34a2, Slc38a2, Slc66a2, Slco4c1, Sln, Snx25, Snx4, Snx7, Soat1, Socs2, Son, Sorcs2, Spint1, Spint2, Spred1, Spry1, Sptlc2, Srp54b,
Srrm2, Srsf5, Srsf6, St14, St3gal1, Stard10, Stk39, Szt2, Tagln2, Tax1bp3, Tc2n, Tcap, Tceal9, Hc, Tgoln1, Thbs1, Tle5, Tmbim6, Tmc4, Tmem213, Tmem243, Tmem50b, Tnfaip1, Tnfrsf12a, Tnni3,
Tnnt2, Tpi1, Tpm1, Tpm3-rs7, Tpt1, Tpt1-ps3, Trf, Trp53inp2, Tsc22d1, Tspan11, Tuba1c, Txnip, Ubc, Ube2i, Upk3b, Uqcrc2, Usp33, Usp47, Vamp8, Vasp, Vsig2, Zdhhc3, Zfp704

Down-regulated or lower (497):
Ace, Acta2, Actb, Actg1, Actr2, Actr3, Acvrl1, Adgre5, Adgrf5, Adgrl4, Adh1, Adh7, Ager, Ahnak, Ak3, Akap5, Akr1a1, Akr1c14, Alas1, Aldh1a1, Aldh1a7, Aldh2, Aldh3a1, Aldh3b1, Anp32a,
Anp32b, Anxa1, Anxa2, Apoe, Aqp1, Arap3, Arhgdia, Arhgdib, Arhgef3, Arrdc3, Atp6ap1, B2m, BC005537, Bmpr2, Bpifa1, Bpifb1, Bst2, C1qa, C1s1, C3, Ca4, Cadm1, Calcrl, Calm1, Canx,
Capn2, Capzb, Cav1, Cav2, Cavin1, Cavin2, Cbr2, Cckar, Ccl5, Ccnd2, Ccnd3, Cd24a, Cd47, Cd52, Cd82, Cd93, Cdc42, Cdh1, Cdh5, Cdipt, Cemip2, Ces1d, Cfap144, Cfb, Cfh,
Cfl1, Chad, Chchd2, Chia1, Chil3, Chmp5, Cldn18, Cldn5, Clec14a, Clec3b, Clic4, Clic5, Clic6, Clta, Cltc, Col1a2, Col3a1, Coro1a, Cpd, Crim1, Crip1, Crip2, Cryab, Cst3, Ctnna1,
Ctsl, Ctss, Cxcl12, Cxcl14, Cxcl16, Cxcl17, Cxcl9, Rtl8a, Cyb561, Cyb5a, Cyp2a5, Cyp2b10, Cyp2f2, Cyp2s1, Cyp4b1, Cyyr1, Dazap2, Dbp, Ddx3x, Dnah5, Dnajb6, Dpep1, Dpt, Dpysl2, Drc12,
Dynll1, Dynll2, Ece1, Eef1a1, Eef1b2, Eef1g, Efnb2, Egfl7, Ehd1, Ehd2, Ehd4, Eif1, Eif4g2, Elof1, Elovl5, Emp1, Emp2, Eng, Epas1, Ephx1, Esam, Ets1, F11r, Fgf1, Fgl2,
Fhl1, Fkbp1a, Flna, Flt1, Fmo1, Fmo2, Fmo3, Foxf1, Foxj1, Fth1, G3bp1, Gabrp, Galnt18, Gas6, Gbp2, Gbp3, Gbp7, Gdi2, Glul, Gm10123, GM15662, Gm2a, Gm5641, Gm7334, Gm8797,
Gm9843, Gnai2, Gnb1, Gpihbp1, Gpr155, Gpx4, Grap, Gsn, Gsta3, Gsta4, Gstm2, Gsto1, Gstp1, H2-Aa, H2-Ab1, H2-D1, H2-DMa, H2-DMb2, H2-Eb1, H2-K1, H2-Q4, H2-Q6, H2-Q7, H2-T22, H2-T23,
H2bc4, H3f3a, H3f3b, Hba-a1, Hba-a2, Hbb-bs, Heg1, Hint1, Hmgb1, Hmgb2, Hnrnpc, Hnrnpm, Hopx, Hp, Hpgd, Hsd11b1, Hsp90aa1, Icam2, Ids, Ifi27, Ifit3, Ifitm1, Ifitm3, Igfbp2, Igfbp4,
Igha, Ighg1, Ighg2b, Ighg2c, Ighg3, Ighm, Ighv1-76, Igkc, Igkv1-110, Igkv1-117, Igkv1-135, Igkv15-103, Igkv19-93, Igkv10-96, Igkv12-46, Igkv2-137, Igkv3-4, Igkv4-59, Iglc1, Igtp, Iigp1, Il6st, Impdh1, Inmt, Irf1,
Irf8, Irgm1, Itga3, Itgb1, Itm2b, Itpripl2, Jchain, Jun, Jup, Kdr, Kit, Kitl, Klf2, Klf6, Klhl5, Kpna2, Krt15, Krt19, Krt5, Krt7, Lamp1, Laptm4a, Laptm5, Lars2, Lbh,
Lgals3bp, LHFP, Limch1, Lmo7, Lsp1, Ltbp4, Ltf, Ly6c1, Ly6e, Ly6a, Lypd2, Lyve1, Lyz1, Macf1, Mal2, Map4, Marcks, Tmt1a, Mfap4, Mfge8, Mgp, Mid1ip1, Mmp2, Morf4l1, Mpeg1,
Msln, Msn, Mtus1, Muc5b, Mxd4, Mxra8, Myh10, Myh11, Myh14, Myl12b, Myl6, Myo1b, Myo1c, Myzap, Naaa, Nbl1, Nebl, Nfib, Nfkbia, Nrp1, Nudc, Ogn, Pakap, Pcdh1, Pcolce2,
Pdpn, Pdzd2, Pea15a, Pecam1, Pfn1, Pglyrp1, Pgrmc1, Pigr, Plpp1, Plpp3, Pls3, Plscr3, Pltp, Plvap, Pmp22, Pnp, Podxl, Pon1, Por, Postn, Ppia, Ppp1cb, Ppp1r2, Ppp3ca, Prdx6,
Prelp, Prx, Psap, Psmb10, Psmb8, Psmb9, Psme2, Pten, Ptges3, Ptma, Ptprb, Pttg1ip, Pxdc1, Qki, Qsox1, Rab5c, Rab7, Rac1, Ramp2, Rap1b, Rasip1, Rbm3, Reg3g, Rhoa, Rpl18a,
Rpl30, Rpl41, Rpl9, Rplp0, Rplp1, Rplp2, Rps20, Rps23, Rps23-ps1, Rps24, Rps27a, Rps3a1, Rps4x, Rps6, Rps6-ps4, Rpsa, Rras, Rtkn2, S100a6, S1pr1, Samhd1, Saraf, Scgb3a1, Scgb3a2, Scn7a,
Scnn1b, Sdcbp, Sdf4, Sec14l3, Sec62, Selenbp1, Selenop, Sema3f, Sema3g, Serinc3, Serp1, Serpina3g, Serpinb9, Serping1, Sf3b2, Sh3bgrl, Sh3bgrl3, Sh3glb1, Shisa5, Slc16a11, Slc16a9, Slc23a2, Slc39a8, Slc3a2, Slc43a3,
Slco2a1, Smad6, Smarca2, Smpdl3a, Sod3, Sord, Sox18, Sparc, Spock2, Spon1, Spop, Spp1, Sptan1, Sptbn1, Srgn, Stat1, Sult1a1, Sult1d1, Sumo2, Tagln, Tap1, Tap2, Tapbp, Tbx2, Tcf21,
Tef, Tek, Tgm2, Tgtp1, Tgtp2, Thbd, Tie1, Timp2, Timp3, Tjp1, Tln1, Tm4sf1, Tm9sf3, Tmed2, Tmem100, Tmem109, Tmem123, Tmem176a, Tmem176b, Tmsb4x, Tnfsf10, Tns1, Tns3, Tpm3, Tppp3,
Tsc22d3, Tspan13, Tspan7, Tuba1a, Tuba1b, Tubb5, Tubb4b, Txn1, Ubb, Ubxn10, Vcam1, Vcp, Vim, Vwf, Wars1, Wfdc2, Wnk1, Xaf1, Ybx1, Ywhab, Ywhae, Ywhah

Study: GSE52594
